Gene list: P16 P21-Dependent Monocytic Myeloid-Derived GSE93359 2
Species: Mus musculus
Database: Enrichr library RNAseq Automatic GEO Signatures Mouse
Study: GSE93359
Set type: genes differentially expressed between conditions of a GEO RNA-seq study

Up-regulated or higher (250):
2510009E07Rik, 4930503L19Rik, Abca1, Abca3, Abcc1, Abcc3, Abcc5, Abl1, AC149090.1, Acta2, Adam19, Adam8, Adap2, Adcy3, Adm, Aff3, Agap1, Ahnak2, Anpep, Aox1, Hap1, Apol7c, Arhgap21, Arnt2, Atp6-ps,
B3galnt2, Bach2, Bcl7a, Bhlhe41, Btbd9, Cables1, Cacna1i, Cacnb1, Camsap1, Casp3, Cbr2, Ccl2, Ccr7, Cd14, Cd2ap, Cd55, Cd74, Cd8a, Cecr2, Cep290, Chst1, Ciita, Clcf1, Clec16a, Clec4d,
Cln8, Cmklr1, Cnn3, Colec12, Creg1, Crisp3, Csad, Ctsd, Cttnbp2nl, Dhx33, Dnah8, Dusp10, Dynlt2a2, Dysf, Dzip3, Eeig2, Efnb3, Efr3b, Eng, Epb41l1, Erdr1x, Ermard, Ets2, Fads1, Fam98a,
Fbf1, Fbxo30, Fcer2a, Fcmr, Fcna, Fer, Fgd6, Fhod1, Fnip2, Fpr2, Fth1, Fubp1, Fzd5, Gclm, Gga2, Glcci1, Glis3, Glo1, Glo1-ps, Gm12258, Gm14292, Gm15280, Gm15823, Gm19684, Gm29216,
Gm5380, Gm5526, Gm7381, Gm8810, Gphr, Grap2, Gss, H2-Aa, H2-Ab1, H2-DMb1, H2-Eb1, H2-Q6, H2-Q7, H2-T10, H2-T11-ps, H2-T24, Hmga1b, Hmox1, Iffo2, Ifi44, Igkv5-39, Igkv9-129, Igsf9, Iigp1, Ikbkg,
Il5ra, Inppl1, Ipo4, Irgm2, Itga8, Itgae, Itgb3bp, Itpr3, Ivd, Kcnj10, Kif1b, Klhl28, Kmt2a, Lepr, Lima1, Lipa, Lpl, Maf, Map2k3, Mapk12, Mboat2, Micall2, Mid1, Mmp13, Mmp8,
mt-Cytb, mt-Nd2, mt-Nd4, mt-Nd4l, mt-Nd5, Mtcl2, Mtss1, Mylip, Ncoa3, Nfia, Niban3, Nid2, Ninj1, Nnt, Nos1, Npc1, Cnp, Nrg4, Nuak1, Nxpe5, Nyx, Pald1, Paqr4, Pced1b, Pdlim4,
Pgm2l1, Pla2g7, Plekhm1, Plpbp, Pml, Pogk, Pou2af2, Ppm1n, Ppp1r13b, Ppp1r16b, Ppp2r1b, Prrt1, Prss29, Ptafr, Rab39a, Rab7b, Raver2, Rbm12b1, Rims3, Rit1, Rnps1-ps, RP23-9C19.1, Rps2-ps10, Rps2-ps6, Rusc2,
Rxra, Sack1g, Sec24d, Sepsecs, Spic, Shtn1, Sik2, Slc11a1, Slc12a7, Slc16a6, Slc22a23, Slc29a1, Slc40a1, Slc43a2, Slc48a1, Slc7a11, Slc7a8, Snta1, Snx8, Sort1, Spib, Spns2, Sult1a1, Tbc1d31, Tbxas1,
Tfec, Tgm2, Thbs1, Tmem140, Tmem64, Tmppe, Trpv4, Tsc1, Tspyl4, Ttc3, Twsg1, Ube3c, Utp20, Wdfy2, Wdfy3, Wdr12, Wdr75, Wipf3, Wnt10b, Zbed6, Zfp366, Zfp760, Zfp983, Zmynd19, Zscan20

Down-regulated or lower (250):
Zyx, Flot1, Pts, Ramp1, Olfm1, Dna2, Sirpb1a, Ntng2, Sirpd, Ffar2, Ceacam1, Il17ra, Prr5l, Tmem176a, Fcgr2b, Ptger4, Bmx, Cyp2ab1, Spata13, Slc36a4, Lrg1, Nr4a1, Ldlrad3, Igkv6-15, Cybb,
Pstpip1, Rab44, Gm6189, Rogdi, Pbxip1, Mcemp1, Hmgb2, Coro1a, Rab19, Arhgap15, Igkv6-13, Gm16867, Prtn3, S100a4, Ly6i, Nostrin, Ap4s1, Hdgfl3, Serpinb10, Card9, Ms4a6c, Tiam1, Baiap3, Cbx4, Med30,
Rem1, Mrgpra2a, Ccr5, Mtap, Kctd20, Ttc21a, Sdhd, Junb, Macroh2a1, Sema6b, Galns, Matk, Ighv1-7, Myo1g, Ggh, Map3k6, Ms4a4a, Eif2b2, Igkv6-17, Ndrg1, Padi2, Zfp995, Rras, Elmo2, Ly6c1,
Stat3, Dpep2, Impa2, H3f3b, Fosl2, Igkv4-74, Napsa, Tnfrsf1b, Hpse, Ighv7-3, Klf10, Retnlg, Ip6k3, Hmga1, Arl5c, Atp11a, Lmf1, Col14a1, Dgkg, Hp, Lsr, Entpd4b, Cd52, St3gal4, Igkv6-14,
Ighv1-61, Adss1, Rbx1-ps, Igkv3-10, Lrmda, Pgcka1, Gpr15, Uqcrq, Igkv5-43, Cyp4f16, Fosb, Prdx5, Rnd3, Rhov, Arhgef10l, Slc2a6, Cyp4f37, Bcl6, Ier3, Slc22a15, Cx3cr1, Pim1, Igkv4-53, Bri3bp, Lyz2,
Gcnt2, Prkch, Ddr1, Gm7336, Zfp524, Hmgn2-ps, G2e3, 9130008F23Rik, Ifitm3, Traf7, Inpp5j, Arhgap26, Samsn1, Gda, C3, Erlin1, Tifab, P2rx1, Sestd1, Leng9, Myd88, Gm3055, Rab27a, Pink1, Rnps1,
Slc12a9, Fxyd5, Bex6, Mtrnr2l7, Aldh1b1, Cyrib, Mapk4, Mmp25, Crip1, Rara, Xdh, Rgs2, Ptgir, RP23-325D10.3, Klf13, Ndufb10, Ccr2, Ppp1r3d, Fgr, BC028528, Csf2rb2, Ccl9, Socs3, Ms4a6b, Cd300lg,
Prelid1, Csf2rb, Nadk, Ndufaf7, Sec61b, F10, Igkv8-21, Rpl36a-ps3, Lifr, Cyp4f18, Celf4, Gngt2, Clec7a, Runx2, Smpdl3b, Oas1g, AI413582, Mcub, Celsr3, Rps2, Tiam2, Sirpb1b, Lat2, Sh2b2, Nupr1,
Ipcef1, Abhd15, Rwdd2a, Nfu1, Zfyve9, 2310061I04Rik, Atp5mg, Layn, Id1, Nxpe4, Zfp36, Atp6v0c, Smim3, Rasgrp4, Il1rn, Spi1, Glud1, Arhgap9, Ctdspl, Rab36, H2-M3, Bmp7, Gm15429, Dtd2, Ift140,
Igkv16-104, Pros1, Sting1, Ly6c2, Tmem176b, Anxa2r1, Nlrx1, Klf4, Gpr132, Apoc2, Zfp268, Nr1i3, Cers6, Gyg1, Evi2a, Plac8, I830077J02Rik, Ace, H1f0, Ier2, Zbp1, Emp3, Fbxl2, Ly6g5b, Slc49a3
